Set: BRD-K65182930_NVP-AUY922_A375_24_h_1.11_um
Species: Homo sapiens
Database: Harmonizome dataset LINCS L1000 CMAP Signatures of Differentially Expressed Genes for Small Molecules
Set type: small molecule perturbation
Association: gene-small molecule associations by differential expression of gene following small molecule perturbation
Measurement: gene expression by L1000 assay

Increased expression (96):
- FTH1 (ferritin heavy chain 1)
- SLC39A6 (solute carrier family 39 member 6)
- TTC39A (tetratricopeptide repeat domain 39A)
- HTR2B (5-hydroxytryptamine receptor 2B)
- GLUL (glutamate-ammonia ligase)
- CDKN1A (cyclin dependent kinase inhibitor 1A)
- DSE (dermatan sulfate epimerase)
- SCUBE2 (signal peptide, CUB domain and EGF like domain containing 2)
- CBLB (Cbl proto-oncogene B)
- SULT1A1 (sulfotransferase family 1A member 1)
- TTC3 (tetratricopeptide repeat domain 3)
- KAZN (kazrin, periplakin interacting protein)
- H2AC6 (H2A clustered histone 6)
- HSPA1A (heat shock protein family A (Hsp70) member 1A)
- ABHD4 (abhydrolase domain containing 4, N-acyl phospholipase B)
- BTG2 (BTG anti-proliferation factor 2)
- CCNG2 (cyclin G2)
- EIF4B (eukaryotic translation initiation factor 4B)
- ACKR3 (atypical chemokine receptor 3)
- CES2 (carboxylesterase 2)
- RETREG1 (reticulophagy regulator 1)
- GM2A (ganglioside GM2 activator)
- RPL28 (ribosomal protein L28)
- HSPA8 (heat shock protein family A (Hsp70) member 8)
- WFDC1 (WAP four-disulfide core domain 1)
- DNAJB6 (DnaJ heat shock protein family (Hsp40) member B6)
- FDXR (ferredoxin reductase)
- 1060P11.3
- ADIRF (adipogenesis regulatory factor)
- CDK7 (cyclin dependent kinase 7)
- RGS1 (regulator of G protein signaling 1)
- KCNH2 (potassium voltage-gated channel subfamily H member 2)
- PEG3 (paternally expressed 3)
- H2BC5 (H2B clustered histone 5)
- GREB1 (growth regulating estrogen receptor binding 1)
- ASS1 (argininosuccinate synthase 1)
- ST13 (ST13 Hsp70 interacting protein)
- RABGAP1L (RAB GTPase activating protein 1 like)
- NUPR1 (nuclear protein 1, transcriptional regulator)
- CCNG1 (cyclin G1)
- ESR1 (estrogen receptor 1)
- GJA1 (gap junction protein alpha 1)
- CCNA1 (cyclin A1)
- CD69 (CD69 molecule)
- EIF3F (eukaryotic translation initiation factor 3 subunit F)
- TNNC1 (troponin C1, slow skeletal and cardiac type)
- NOTCH1 (notch receptor 1)
- GMPR (guanosine monophosphate reductase)
- ATF3 (activating transcription factor 3)
- SESN1 (sestrin 1)
- SLC35D1 (solute carrier family 35 member D1)
- ODC1 (ornithine decarboxylase 1)
- PTN (pleiotrophin)
- ZMAT3 (zinc finger matrin-type 3)
- TFAP2A (transcription factor AP-2 alpha)
- HSPA4L (heat shock protein family A (Hsp70) member 4 like)
- NEFH (neurofilament heavy chain)
- SNHG32 (small nucleolar RNA host gene 32)
- SAT1 (spermidine/spermine N1-acetyltransferase 1)
- DLK1 (delta like non-canonical Notch ligand 1)
- LAPTM4B (lysosomal protein transmembrane 4 beta)
- DDB2 (damage specific DNA binding protein 2)
- CRYAB (crystallin alpha B)
- PTGER4 (prostaglandin E receptor 4)
- SNX6 (sorting nexin 6)
- HLA-DQA1 (major histocompatibility complex, class II, DQ alpha 1)
- CAP2 (cyclase associated actin cytoskeleton regulatory protein 2)
- ALDH5A1 (aldehyde dehydrogenase 5 family member A1)
- TRIM22 (tripartite motif containing 22)
- LRPPRC (leucine rich pentatricopeptide repeat containing)
- CCND2 (cyclin D2)
- HSPD1 (heat shock protein family D (Hsp60) member 1)
- FXR1 (FMR1 autosomal homolog 1)
- RGS2 (regulator of G protein signaling 2)
- CXCL10 (C-X-C motif chemokine ligand 10)
- P3H2 (prolyl 3-hydroxylase 2)
- OSBPL9 (oxysterol binding protein like 9)
- IARS2 (isoleucyl-tRNA synthetase 2, mitochondrial)
- ABCC4 (ATP binding cassette subfamily C member 4 (PEL blood group))
- ASCL1 (achaete-scute family bHLH transcription factor 1)
- IL15 (interleukin 15)
- GPX3 (glutathione peroxidase 3)
- RPS27L (ribosomal protein S27 like)
- GATA3 (GATA binding protein 3)
- XIST (X inactive specific transcript)
- TOX (thymocyte selection associated high mobility group box)
- CITED2 (Cbp/p300 interacting transactivator with ED-rich tail 2)
- POLR1D (RNA polymerase I and III subunit D)
- NXN (nucleoredoxin)
- KRT13 (keratin 13)
- H2BC12 (H2B clustered histone 12)
- FBLN1 (fibulin 1)
- RPS21 (ribosomal protein S21)
- FAS (Fas cell surface death receptor)
- MATN2 (matrilin 2)
- TNFSF4 (TNF superfamily member 4)

Decreased expression (150):
ACAT2 ACOT7 ACTN1 ACTN4 ADAM19 AKAP12 ALDH1A3 APOBEC3B APOD APOLD1 ARHGDIA ARHGDIB ASF1B ASPH AURKB AXL BEX1 CCDC85B CCNA2 CCND1 CCND3 CCNE2 CD9 CDC25A CDC25B
CDC6 CDCA3 CDK2 CEMIP2 CENPA CEP170 CEP55 CIT COL4A2 COL6A2 CST1 CXCL1 CXCL14 DCBLD2 DGKZ DKK1 DNMBP DUSP4 DUSP6 EDNRB EFHD2 ELK3 EMP1 ENO1 EREG
ETV5 F2RL1 FABP5 FABP7 FEN1 FOSL1 FUT8 FXYD5 FZD7 GALNT6 GATM GLRX H2AX HJURP HLA-DMA HMGA2 ICMT IER2 IER3 IGF2BP3 IGFBP3 IGFBP4 IGHD IGHM INHBA
JADE2 KIF14 KIF18B LIF LMNB2 MAP1B MCM10 MCM5 MELK MGLL MGP MKI67 MMD MMP7 MT1X MYBL2 NCAPG NEIL3 NES NET1 NETO2 NRGN NRIP1 NRN1 OSBPL10
PARP2 PCSK1 PDLIM5 PHLDA1 PHLDA2 PITPNC1 PLAT PLAU PLAUR PLEC PLK1 PLPP2 PMEPA1 POLE2 POLR2I POSTN PPARG PRKCA PRSS2 PRSS3 PTPN12 RFC2 RIN2 RNF128 RPP25
RRM2 SH2B3 SLC20A1 SMAGP SOX9 SPC25 SPINK1 SPRY2 SPRY4 SPTBN1 ST3GAL5 STX1A SYNE3 SYNJ2 TACC3 TGFBI TIPARP TLN1 TLR4 TM4SF1 TMEM158 TNC TSPAN8 WWTR1 YWHAH
